# PKN1 knockdown 96h HEPG2

Organism: Homo sapiens
Source: Enrichr library L1000 Kinase and GPCR Perturbations
Set type: genes differentially expressed after knockdown, knockout, mutation or overexpression of the named gene
Resource: https://clue.io/

Up-regulated or higher (300):
AAK1, ABCB11, ABCC8, ABHD18, ABT1, ACAP2, ACOT13, ACOXL, ADCK2, ADGB, ADGRG3, ADRA1A, AHSP, AKAP5, ALOX15, AMELX, ANAPC2, ANG, ANKMY1, ANKRD55, APOL3, ARHGAP4, ARNT2, ART4, ASAP2,
ATF3, ATF5, ATF7, ATXN3, BIRC3, BTC, BTD, C14ORF56, C5, C8A, C8B, CADPS, CAMK2G, CAMP, CAND1, CASP8, CCDC33, CCNT2, CCT8, CCT8L2, CDC40, CDH20, CDKL2, CER1, CFLAR,
CHAT, CHRNB3, CLEC4A, CNR2, CNTNAP3B, COPS2, COPS8, COX7C, CPED1, CPOX, CRY2, CT55, CTAGE1, CYLC1, CYP1A1, CYP20A1, CYP2F1, CYP2J2, DCLRE1A, DDO, DESI1, DHX8, DIAPH2, DPH5, DRD2,
DUT, DYM, ECM2, EFCAB6, EIF3M, EIF4A2, ELOVL5, ENTPD3, EPB41L5, ERN1, F9, FAIM2, FAM106A, FAM13C, FAM224A, FBXO4, FBXW4P1, FLJ21369, FMR1, FOXN3, FSHR, GARNL3, GC, GEMIN6, GHR,
GJC1, GLRX3, GML, GOLGA1, GPR137, GPR157, GPR45, GPR52, GREB1L, GRK3, GTF2H3, GYG1, H1-2, H2AC11, H2BC10, H2BC15, HACL2, HAND1, HAO1, HCRT, HLA-A, HLA-DOA, HSD17B7, ICOS, IFNA14,
IFNA2, IKBKB, IL17A, IL3RA, INPP5B, INVS, KANSL2, KDM4D, KRTAP4-7, L3MBTL1, LDLR, LHCGR, LILRA1, LILRA3, LIN37, LINS1, LIPC, LOC100127886, LOC100287590, LOC100505960, LOC100507164, LOC1720, LOC339290, MAD2L1BP, MAP3K10,
MASP1, MASP2, MED13L, MED15, METTL2B, METTL8, MFN1, MIA2, MICAL3, MLNR, MORC1, MRPL16, NAG18, NEK1, NGRN, NIF3L1, NPIPB3, NRDE2, NSDHL, NUCLEOLIN, NUP43, NUP54, OR1A2, OR2B6, OR2F2,
OR2J2, OR3A2, OR6A2, OR7A5, OR7E36P, ORC4, PACC1, PANK4, PAPOLA, PAPOLB, PAX3, PCDH11X, PCMT1, PDC, PEX5, PILRA, PILRB, PIP, PISD, PLIN2, POLDIP3, PPARA, PPIAL4A, PPP1CB, PPP1R12B,
PPP2CA, PPP6R1, PREX2, PRKAG1, PRKN, PRKRA, PRPF40A, PTGES3, QTMAN, RAB13, RABGGTB, RAD50, RAI2, RALGAPA1, RANGAP1, RAP1B, RBM17, RFC4, RFPL1, RIMS2, RING1, RINT1, RPL15, RPL3, RSL1D1,
RSRC2, RTCA, S100A5, SCNN1G, SENP3, SHBG, SHOX2, SIGLEC5, SIGLEC7, SLC15A3, SLC1A3, SLC23A2, SLC25A21, SLC37A4, SLC44A1, SLC5A7, SLC7A4, SLC8B1, SMIM14, SMIM2, SMPDL3A, SOCS1, SPACA1, SPATA1, SQSTM1,
SRBD1, ST13, ST3GAL6, ST8SIA3, STK4, STOML2, SUMO3, SUOX, SUPT7L, SV2B, TACC3, TACR1, TAPBPL, TAT, TBC1D10B, TESPA1, TFIP11, THBS3, THTPA, TIMM8A, TMEM212, TMEM94, TNFRSF14, TNS4, TRIM15,
TRIM3, TRIM38, TRMT44, TTBK2, TTPA, TUBA3C, UGGT1, URB1, USP53, VRK1, WDR5B, WFDC2, XYLB, ZIC4, ZNF208, ZNF355P, ZNF384, ZNF44, ZNF507, ZNF529, ZNF674, ZNF780B, ZNF79, ZNF81, ZNRD2

Down-regulated or lower (300):
AATF, ACTR8, AFF2, AKAP7, ALOX12, ANKRD26, ANKS1B, AOAH, APOBEC1, APP, ARFRP1, ARHGEF11, ARMC8, ATP6V0D1, ATP7A, ATP8B2, ATP9A, ATXN7L1, AVEN, BACH1, BBS4, BCKDHB, BCL2, BMP8B, BMPR1A,
BORCS8, BRCC3, BRS3, BTNL3, BZW2, C1orf159, C6orf120, CARD14, CASS4, CCDC82, CCNK, CCR5, CDC23, CDH15, CDK13, CDK5R1, CDKN2B, CELSR2, CFAP410, CHRNE, CIAPIN1, CLDN9, CLTB, COL16A1, COLQ,
COMMD9, CORT, COX11, CPNE7, CPSF6, CRTC1, CRYGC, CSTF2, CTCF, CTDP1, DBP, DCAKD, DCN, DERL2, DEXI, DHRS12, DLGAP1, DMRT1, DNAJC8, DNM2, DOC2B, DRD4, DYNC1LI2, DYRK1B, ECE2,
EEF1AKMT2, EIF5A2, ELAVL3, ELF3, EMX1, ENGASE, EPM2A, EPS15L1, EREG, ETV2, EXTL1, FAM114A2, FBXL5, FGF3, FGF8, FGF9, FLII, FNDC8, FOCAD, FOLR2, FTSJ3, FZD9, GAS8-AS1, GDF15, GGTLC1,
GIPR, GJC2, GMEB1, GP1BB, GPR25, HCFC1, HCN2, HGC6.3, HHIPL2, HIC1, HINFP, HLCS, HNF1B, HNRNPU, HNRNPUL2, IGHA1, IL22RA1, IL36A, INCENP, INPP5J, ITGA9, IZUMO4, KCTD17, KDELR1, KDM3B,
KLF17P1, KLHL4, KLRA1P, KMT2A, KPNA1, KPNA6, KREMEN2, KRT33B, KSR1, LATS1, LIMK1, LIPG, LLGL2, LMNA, LOC100131532, LRRC8E, LTB4R2, LYPLA2P1, MAG, MAPK8IP1, MATN4, MBD3, MEAK7, MED4, MED8,
MFNG, MINK1, MIR622, MLL4, MOCS3, MPIG6B, MRPL48, MSI1, MTARC2, MTMR14, MYCT1, MYH6, MYL5, MYLK3, MYOD1, NAA16, NDUFA13, NEK11, NEU2, NFIC, NKX2-8, NPAS1, NR2F6, NSUN7, NUBP2,
NUMA1, NUP62CL, OR1F2P, OTOF, OXCT2, PAF1, PCDHA10, PCDHB13, PCDHGA9, PCF11, PDE10A, PDE3A, PDPK1, PDZD7, PFKFB2, PGAM2, PGAP2, PGK2, PHLDB1, PIGQ, PITX3, PIWIL2, PKIG, PKP3, PLA2G2E,
PLCH2, PLXNA1, POFUT2, POGK, POGZ, POU3F3, PPA2, PPDPF, PPIB, PPP1R14B, PPP4R2, PRL, PTMS, PTPN1, PTPN18, QPCTL, RAB3GAP2, RASA3, RBBP4, RBFOX1, RBM23, RNF128, ROBO4, ROM1, ROR2,
RPL3L, RREB1, RYR1, SAFB2, SCAND1, SCAPER, SEMA6A, SGCG, SH3BP2, SH3TC2, SIGLEC8, SLC12A8, SLC13A4, SLC19A4P, SLC2A5, SLC35E2A, SMARCC1, SMYD5, SNTB2, SNTG2, SNX1, SOX3, SPAG7, SPN, SPTLC1,
SRGAP2, SSTR5, ST3GAL5, STAG1, STIP1, STMN1, SYCP2, TAF15, TAOK2, TCF3, TFG, TGFBR1, TIAM2, TJP1, TMEM238L, TMEM242, TMPRSS11D, TNKS, TOM1, TP53AIP1, TP53BP2, TPGS2, TPPP, TRAPPC4, TTLL5,
TUBA1A, TUBB1, TYMS, TYW1, UGGT2, ULBP2, URGCP, VARS1, VEGFB, VPS9D1, VSTM4, VWA7, WASF1, WRN, XIAP, XPA, ZBTB7B, ZEB2, ZFP36L1, ZMYM4, ZNF205-AS1, ZNF226, ZNF248, ZNF358, ZNF562
